# PAK6

Organism: Homo sapiens
Source: Harmonizome dataset LINCS L1000 CMAP CRISPR Knockout Consensus Signatures
Set type: gene perturbation
Association: gene-gene associations by differential expression of gene A following perturbation of gene B
Measurement: gene expression by L1000 assay

p21 protein (Cdc42/Rac)-activated kinase 6. This gene encodes a member of a family of p21-stimulated serine/threonine protein kinases, which contain an amino-terminal Cdc42/Rac interactive binding (CRIB) domain and a carboxyl-terminal kinase domain. These kinases function in a number of cellular processes, including cytoskeleton rearrangement, apoptosis, and the mitogen-activated protein (MAP) kinase signaling pathway. The protein encoded by this gene interacts with androgen receptor (AR) and translocates to the nucleus, where it is involved in transcriptional regulation. Changes in expression of this gene have been linked to prostate cancer. Alternative splicing results in multiple transcript variants. [provided by RefSeq, Mar 2013] (NCBI Entrez Gene Database, 56924)

Increased expression (249):
TFF3 MT1E TCN1 ALDH1A1 MT1X MAGEA3 DHRS2 S100P ABAT AGR2 MT1M RHOBTB3 MMP2 THBS4 CD163 TFF1 MGLL LGR5 SFRP1 DNAJA3 SLC19A2 NFATC3 CST3 ACKR3 SOX9
MT1H ANXA3 PLA2G2A NBPF10 SPRY2 CNTN1 VSIG4 CEACAM6 TENT5A IQGAP2 IFI6 KLF5 AZGP1 GAREM1 BTBD3 MTUS1 SLCO4A1 RNASE1 RGS16 GPC3 LAMA2 MGP DDR2 MT1G G0S2
GRIA2 F13A1 CFD MT1F SERPING1 MET COL15A1 C1QB SERPINA1 MECOM LYZ POLR2D MT2A MT1HL1 GAS7 GLUL LRIG1 TPBG LRPAP1 SLC12A2 STK39 PLBD1 TSPAN8 AUTS2 FMOD
S100A11 PLCB4 TRIO ACADVL C2CD5 SOBP IL1R1 AREG FSTL1 VWF HYOU1 CD14 PPARG SPRY1 PHACTR2 IGFBP5 SPINK1 COL14A1 ALB FGFR1 C1QA DOCK9 TGIF1 NEAT1 TMBIM1
MX1 SERPINB2 IRS1 CXCL8 DYNLL1 PTCH1 UAP1 H1-0 ANPEP APOB PLIN2 PCK2 NIT1 ADSL TBL1X GOLIM4 PDIA4 FBN2 SERPINB5 CEACAM1 PLTP IFI27 DCHS1 TIMP1 SLC39A14
SLIT2 CD55 WLS CEACAM5 ATP1A2 MAGEA12 AOX1 GPM6B ZMIZ1 MFAP4 BRD4 NCSTN MB SLC38A1 ACSL1 EPB41L4B FABP4 APOD PFDN2 NAV2 PAN2 RGS13 RB1 SDC2 ZCCHC14
PLEKHB1 FBN1 ABCA8 COLEC12 CXCL1 REV3L ITGA6 DLK1 EFNB2 PDGFRA ZNF91 PRSS3 ZIC1 RRBP1 ARHGEF40 PHLDA1 FOXO1 YAP1 ANKS1A CELF2 COL9A3 KANK1 TLE1 HK2 KRT18
IGFBP2 ENC1 CCND2 CDC20 PAM QKI PCSK6 IFITM3 BASP1 GPSM2 BCL2L2 CACNA2D2 C1R ISLR APLP2 STC2 PROM1 PHLPP1 PTGER4 TAGLN KIF5B LGALS4 ADCY9 AGT PLCB1
ASNS CDO1 APOA1 USP22 PFKFB3 KRAS ADGRL2 MS4A4A MARCHF3 HMGCS2 STK25 FBLN2 CILP DNMT1 XAF1 P2RX5 KLF9 ABCA2 GNA11 GSTA1 MN1 ABCG1 MAEA MAOB DPT
SLC39A6 SPARCL1 LYVE1 SGK1 IFITM2 DDAH1 MAN1A1 REG3A LRRFIP1 WDR19 SLTM NFAT5 PDE3B CFTR ZZEF1 REXO2 GCNT1 TFF2 FLII MFAP2 BACH2 EPHA2 DHX15 GSTM3

Decreased expression (250):
NVL, CDCA4, GRB7, DEGS1, CYP1B1, ALDH5A1, TXNDC9, RGS10, DIPK1A, S100A7, CLDN8, JCHAIN, EAF2, PDZK1IP1, KYNU, TNFRSF17, ABCG2, CD200, GNPTAB, BPHL, CD52, FBXO28, NUSAP1, BAMBI, CSTA,
BHLHE41, GALNT14, FABP7, AHCY, LAMP3, FXYD2, CCL5, CD27, AQP3, GLRX5, ABCC4, LGALS2, UCHL1, DCUN1D1, TFRC, NQO1, TBX2, XPO7, IL7R, CD1E, KCNJ16, SINHCAF, BBOX1, RFC2, PTGES,
SLC1A1, EVI2A, KLHL9, RFC5, TMEM38B, KMO, TNFSF13B, SPON1, APOBEC3B, PBX3, CHST1, KCTD12, IL15, CD86, CDH6, LXN, CGRRF1, PPP2R3A, DNTT, TEAD4, TSNAX, CETN2, NPM1, MEF2C, GSTO1,
CRIP2, CXADR, PSPH, CD48, CALML5, MZB1, SMCO4, ATOX1, ADA, FZD1, WT1, MSMO1, COPS2, H2AC6, COG7, NPTXR, SELL, NDUFB5, HOPX, IL2RG, MAL, EXO1, UROS, POPDC3, RBM38,
ACP5, CST6, MLF1, GDI2, KRT81, CNIH4, AMDHD2, PLGRKT, CCNF, CHST15, HOXD10, SRC, PSMA6, SLC47A1, YPEL5, SLAMF7, SLC15A2, POLE2, SIRT5, IRX5, RPL14, EIF4B, SPINK2, DOK5, CENPU,
TNFAIP8, NSL1, QRSL1, ORC1, AKIRIN1, DMTF1, PDK1, SRGN, SPARC, PRKCQ, JAG2, DEFB1, SPATS2, EIF3I, LTB, HMGA1, RPP40, PLEKHF2, TPST2, ORC4, COCH, NR0B1, E2F2, CD8A, TRMT2B,
CCNE2, ITGB3, DNAJB9, ZNF195, FCMR, CRIPT, AK4, SLC22A4, PADI2, TOMM20, UBE2J1, MAPKAPK5-AS1, DLEU1, PCSK1N, TNFSF10, MAT2B, TFAP2C, AKR1B1, MREG, PWP1, PHTF2, LTA4H, NOTCH3, TUBB2A, ADRA2A,
RIPK4, WFDC1, PDCD4, DCUN1D4, SCN3A, FECH, GMFG, MED6, FGFR4, SNX10, GUK1, KCNN2, NKX2-1, PSAP, RRM2, ZNF140, SIGIRR, BIRC5, RMND1, CDH1, EIF3E, RBM3, LBH, AMZ2, ANKS1B,
HLA-DQA1, HLA-DQB2, TPM2, CXCL13, APOBEC3G, CLIC2, PFDN5, RAI14, TSPAN6, METTL8, RAB38, DYRK3, NUDT11, EDEM1, CREBL2, IL13RA1, POU2AF1, THBS2, TUBA1A, HDAC9, CASP10, CYP24A1, NUDT4, NFYB, CD2,
EPB42, IGBP1, INAVA, BAD, GATC, HILPDA, UMOD, CCDC85B, LST1, CLMN, NELL2, SLC5A6, BNIP3L, THBS1, ACOX2, TADA2A, GSDME, INTS7, NOL4, STYXL1, POP5, P4HA1, EEF1B2, PEX2, IFT52

Link: https://ncbi.nlm.nih.gov/gene/56924
